CPC006 MDST8 6H-dorsomorphin dihydrochloride-10.0
Homo sapiens, Enrichr library LINCS L1000 Chem Pert

Set type: genes differentially expressed after treatment with a drug or compound
Resource: https://clue.io/

Up-regulated or higher (89):
- IGHM (immunoglobulin heavy constant mu)
- RPL28 (ribosomal protein L28)
- NTRK2 (neurotrophic receptor tyrosine kinase 2)
- ABCE1 (ATP binding cassette subfamily E member 1)
- NOX4 (NADPH oxidase 4)
- ATG3 (autophagy related 3)
- ZNF821 (zinc finger protein 821)
- SMARCA4 (SWI/SNF related BAF chromatin remodeling complex subunit ATPase 4)
- COPZ1 (coat protein complex I subunit zeta 1)
- CFH (complement factor H)
- MBNL1 (muscleblind like splicing regulator 1)
- TMPRSS3 (transmembrane serine protease 3)
- NPAS1 (neuronal PAS domain protein 1)
- PCYOX1L (prenylcysteine oxidase 1 like)
- SMYD3 (SET and MYND domain containing 3)
- PRPSAP2 (phosphoribosyl pyrophosphate synthetase associated protein 2)
- GK2 (glycerol kinase 2)
- NR3C1 (nuclear receptor subfamily 3 group C member 1)
- CTRB2 (chymotrypsinogen B2)
- CLTB (clathrin light chain B)
- HUS1 (HUS1 checkpoint clamp component)
- NR2F6 (nuclear receptor subfamily 2 group F member 6)
- NR3C2 (nuclear receptor subfamily 3 group C member 2)
- ING1 (inhibitor of growth family member 1)
- ADCYAP1 (adenylate cyclase activating polypeptide 1)
- ZNF174 (zinc finger protein 174)
- AAK1 (AP2 associated kinase 1)
- DCAF11 (DDB1 and CUL4 associated factor 11)
- DPYSL4 (dihydropyrimidinase like 4)
- DEFB1 (defensin beta 1)
- RRN3P1 (RRN3 pseudogene 1)
- YIPF1 (Yip1 domain family member 1)
- CASP1 (caspase 1)
- GALNT1 (polypeptide N-acetylgalactosaminyltransferase 1)
- ID4 (inhibitor of DNA binding 4)
- ZNF10 (zinc finger protein 10)
- ITGB4 (integrin subunit beta 4)
- CD55 (CD55 molecule (Cromer blood group))
- PPM1G (protein phosphatase, Mg2+/Mn2+ dependent 1G)
- MRPL24 (mitochondrial ribosomal protein L24)
- XK (X-linked Kx blood group antigen, Kell and VPS13A binding protein)
- NALF2 (NALCN channel auxiliary factor 2)
- ALPK1 (alpha kinase 1)
- LOX (lysyl oxidase)
- GPATCH8 (G-patch domain containing 8)
- CMAS (cytidine monophosphate N-acetylneuraminic acid synthetase)
- TBC1D1 (TBC1 domain family member 1)
- GTF2H2B (general transcription factor IIH subunit 2B (pseudogene))
- ZNF512B (zinc finger protein 512B)
- NR2E3 (nuclear receptor subfamily 2 group E member 3)
- CEP57 (centrosomal protein 57)
- RTN3 (reticulon 3)
- TBX10 (T-box transcription factor 10)
- NR0B2 (nuclear receptor subfamily 0 group B member 2)
- DPM2 (dolichyl-phosphate mannosyltransferase subunit 2, regulatory)
- PPFIBP2 (PPFIB scaffold protein 2)
- KCNMA1 (potassium calcium-activated channel subfamily M alpha 1)
- SYNRG (synergin gamma)
- GOLGB1 (golgin B1)
- DICER1 (dicer 1, ribonuclease III)
- EVI5 (ecotropic viral integration site 5)
- PNLIPRP2 (pancreatic lipase related protein 2 (gene/pseudogene))
- PTMA (prothymosin alpha)
- CCNC (cyclin C)
- IFT81 (intraflagellar transport 81)
- CASP8 (caspase 8)
- RNF19B (ring finger protein 19B)
- DCAF6 (DDB1 and CUL4 associated factor 6)
- FAM234B (family with sequence similarity 234 member B)
- TGFB2 (transforming growth factor beta 2)
- NR0B1 (nuclear receptor subfamily 0 group B member 1)
- ATP6V0A1 (ATPase H+ transporting V0 subunit a1)
- RPAIN (RPA interacting protein)
- FRY (FRY microtubule binding protein)
- GZMK (granzyme K)
- BEX4 (brain expressed X-linked 4)
- ITGA2B (integrin subunit alpha 2b)
- WASHC3 (WASH complex subunit 3)
- AURKA (aurora kinase A)
- ATXN1 (ataxin 1)
- PLGRKT (plasminogen receptor with a C-terminal lysine)
- CACNA1C (calcium voltage-gated channel subunit alpha1 C)
- ALG12 (ALG12 alpha-1,6-mannosyltransferase)
- HUNK (hormonally up-regulated Neu-associated kinase)
- AGER (advanced glycosylation end-product specific receptor)
- HSPG2 (heparan sulfate proteoglycan 2)
- ETF1 (eukaryotic translation termination factor 1)
- HCK (HCK proto-oncogene, Src family tyrosine kinase)
- LIG3 (DNA ligase 3)

Down-regulated or lower (141):
GPD2, CREB3L1, CALM1, SORBS3, SPAG7, INPP1, KIF14, EGFR, MMP1, FKBP4, GNPDA1, COL10A1, CCL5, ASS1, JMJD6, REEP4, ACKR2, IL1B, AUP1, TCEA2, CNOT6, CHIC2, GNAL, P4HTM, PRR5,
HPRT1, RAB11FIP2, LYRM1, GDI2, BCL2, CD63, ALOX12B, CDK9, RUVBL1, FASN, PLSCR4, ABCA4, ACAA1, GNG11, MRPL19, CRB1, RFX5, GPX7, BIN1, CIITA, IGHM, ARPC2, ATP2B2, ABHD2, DMAC2L,
SNHG20, SLC75A1, MBOAT7, STK25, SRC, ADGRE5, HSPH1, NPEPL1, KAZN, CCDC40, HROB, ARHGAP28, COL8A1, SESN1, PTK2B, CRYZ, EPO, PFKL, ARL1, TNFRSF21, FLOT1, HNRNPH3, OXA1L, FOXO4, MELK,
STAT5B, GFER, BSPRY, RALA, ATF1, DYRK1B, CENPC, AUH, SRPK3, EHMT1, HAND2, GBE1, APP, FAM13A, CASP3, RAB3GAP1, ARSL, EIF2B1, NOSIP, ARIH2, APOBEC3G, ANKRD55, GRB10, GAP43, BABAM2,
CRTAP, HFE, GAPDH, ABHD17A, ABR, IQGAP1, DNAI2, C12orf43, CAPRIN1, CPN2, EIF4A1, CA12, SLC38A6, EML3, ATG9A, ZNF586, ERC2, CCHCR1, HS3ST1, KIAA0753, CHRNA5, ALMS1, ANKHD1, ATRX, DEGS1,
EAF2, DCAF8, EED, CAPZB, ELF5, ANKLE2, ALOX12, PLAAT1, FAM162A, JADE2, CBR3, CORO1A, CCR9, DHRS2, DVL3, AICDA
